Genes Changed In The Heart Of Dox Treated FRDAkd Vs WT Mice At 12 Wk GSE98790
Mus musculus, Enrichr library HDSigDB Mouse 2021

Study: GSE98790
Set type: gene signatures collected for Huntington's disease research
Resource: https://www.hdinhd.org/

Genes (817):
Abca7 Abcb8 Abcc9 Abcf1 Abcf2 Abhd18 Abhd5 Acaa2 Acad8 Acadm Acads Acer3 Acsl1 Acsl5 Acss1 Acss2 Actb Acvr2b Acy3 Adamts2 Adgre1 Adi1 Adprhl1 Ahnak2 Ahrr
Ahsp Aif1 Aifm1 Ak4 Akap1 Akap7 Aldh1a7 Aldh3b1 Aldh4a1 Alg5 Alox5ap Alpk3 Alpl Ank1 Anln Ano10 Anxa2 Anxa3 Anxa5 Ap2b1 Apbb1 Apip Apod Apoe Aqp1
Arf3 Arhgap30 Arhgap45 Arhgdib Arl11 Arl6 Arl6ip1 Arl8a Armcx3 Arpc1b Arpc5 Arrdc4 Arsb Art5 As3mt Asah1 Asb10 Asb2 Asns Asph Atp1b3 Atp6ap2 Atp6v1h Atpaf2 Aup1
Aven Axl Bckdha Bgn Bhlhe40 Bicc1 Bin1 Birc5 Blvrb Bmp1 Bola2 Bpifa5 Bpifb1 Btk Bzw2 C1qa C1qb C1qc C1qtnf4 C4b Cacna2d1 Cacnb2 Camta2 Capg Carhsp1
Cask Casp1 Cavin4 Cbr3 Ccdc117 Ccl2 Ccl3 Ccl4 Ccl7 Ccl8 Ccn2 Ccn4 Ccn5 Ccnb1 Ccser2 Cd274 Cd300ld4 Cd300lg Cd44 Cd52 Cd53 Cd68 Cd82 Cd84 Cdc20
Cdc34 Cdc42se1 Cdca3 Cdca7 Cdh13 Cdk1 Cdr2 Cdt1 Cenpl Cep112 Cep85 Cercam Cetn3 Cfp Ch25h Chpt1 Cib1 Cibar1 Cisd1 Ckm Clec4d Clic6 Clu Cluh Cmss1
Cmtm3 Cmtm7 Cmtm8 Coa5 Cog6 Col14a1 Col16a1 Col1a2 Col3a1 Col4a2 Col5a1 Col6a1 Col6a2 Coq6 Coq7 Coro1a Coro6 Cotl1 Cox6a1 Cox8a Cpeb3 Cpt1b Cpxm1 Crct1 Cryab
Cryba4 Csf1r Cstb Ctf1 Ctnnal1 Ctsb Ctse Ctsk Ctsz Cxcl16 Cxcl3 Cyb561 Cyba Cybc1 Cycs Cyfip2 Cyp1b1 Dab2 Dag1 Dbt Dcakd Dct Dcun1d2 Dele1 Dexi
Dgat2 Dgcr6 Dhdh Dhrs4 Dhrs7b Dlat Dlst Dpp7 Dpy30 Dpysl3 Dpysl4 Drc8 Dtna Dtymk Dynll1 Dynlrb2 E2f2 E2f6 Echdc2 Ecm1 Ednrb Eef1a1 Eef1a2 Efemp2 Egfr
Egln1 Egr1 Eif4a1 Eif4a2 Emb Emp1 Emp3 Endod1 Entpd4 Entpd5 Ephx2 Esrrb Etfdh Evi2a F2r Fahd2a Fam111a Fam114a1 Fam131a Fam234a Fam76a Fastk Fastkd1 Fbln2 Fbp2
Fbxl22 Fcgr2b Fcmr Fen1 Fermt3 Fgf13 Fgfbp3 Fkbp4 Flna Flt1 Flvcr2 Fmc1 Fndc5 Folr2 Fos Foxred1 Fstl1 Fxn Fxyd1 Fxyd5 Fxyd6 Gab1 Gadd45g Gas6 Gask1b
Gatb Gcdh Gchfr Gclm Gdf15 Ghr Glipr2 Glrx Gltp Gmfg Gmpr Gna12 Gnb1 Gnb3 Gng2 Gnpat Gnptg Golm1 Gp1bb Gpnmb Gpr22 Gpsm1 Gpt Gpx1 Gpx7
Grb14 Grhpr Grn Grsf1 Gstk1 Gucd1 Guk1 Gypa Gzmm H2ac12 H2ac4 H2bc12 H2bc14 H2bc15 H2bc21 H2bc9 H4c6 Hcn2 Hexb Hgsnat Hjv Hk3 Hmgn3 Hmox1 Hrc
Hsp90ab1 Hspd1 Hvcn1 Icam1 Idh3a Ifi30 Ifitm2 Ifngr2 Ift81 Igf1 Igf2 Igf2bp2 Igfbp4 Igfbp7 Igsf1 Inpp5a Inpp5e Insr Ipo13 Irx4 Itgb6 Itgbl1 Ivd Junb Kank3
Kcnab2 Kcnip2 Kcnk3 Kcnv2 Kel Khdrbs3 Kif22 Klf1 Klf9 Klhdc1 Klhl24 Klhl31 Klhl38 Klhl6 Kmt5a Ky L2hgdh Lat2 Lcn2 Lcp1 Ldb3 Ldhd Lgals3 Lgals3bp Lgals6
Lgmn Lhfpl2 Lig1 Lims2 Litaf Lman2l Lmf1 Lmna Lmnb1 Lmtk2 Lox Loxl1 Lpar1 Lpxn Lrp12 Lrrc10 Lrrc14b Lrrc20 Lrrc39 Lrtm1 Lsmem1 Lsp1 Ltf LTO1 Lum
Lxn Ly86 Ly9 Lynx1 Lysmd4 Macrod1 Maged2 Magix Man2b1 Map1lc3a Mavs Mcf2l Mcm4 Mcm5 Mcm6 Mcrip2 Mdh2 Med16 Medag Meox1 Mfap2 Mfap4 Mfap5 Mfge8 Mfsd1
Mgst1 Mif4gd Mkks Mllt11 Mlxipl Mmab Mmp14 Mmp2 Mmp3 Mns1 Mob3a Mov10l1 Mpp1 Mpv17 Mrc1 Mreg Mrm3 Mrpl4 Mrpl55 Mrps25 Mrps27 Mrrf Ms4a7 Msn Msrb2
Mtch2 Mtfp1 Mxra8 Mybpc2 Mybpc3 Myl6 Mylk3 Myo18a Myo1f Myom1 Myot Myzap Naa35 Nacc2 Naprt Ncf4 Nckap1l Ndrg2 Ndufa6 Ndufa8 Ndufaf1 Ndufb6 Ndufb7 Ndufs2 Necap2
Nfe2 Nfkbiz Nhlrc1 Nhp2 Niban2 Nipsnap2 Nme1 Nme5 Nmral1 Nnmt Nop58 Nppb Nqo1 Nrap Nrros Nubp1 Nudt5 Nudt8 Nupr1 Nusap1 Nutf2 Ogdh Olfml1 Olfml3 Oplah
Optn Osmr Oxct1 Oxld1 Oxnad1 P2ry1 P2ry13 P2ry6 Pabpc4 Pacrg Pacsin3 Pamr1 Pank1 Panx1 Paox Pbk Pbp2 Pcca Pccb Pcolce Pcyt1a Pdk2 Pdp2 Perm1 Pex6
Pf4 Pfkl Pfkm Pgap2 Pgm5 Phlda3 Phtf2 Pik3ip1 Pink1 Pip4k2a Pla2g15 Plaat1 Plac8 Pld4 Plek Plekhf1 Plekho2 Plin3 Plin4 Plin5 Plpbp Pmp22 Pnp Poldip2 Polr2j
Pon2 Pon3 Ppa2 Ppic Ppif Ppm1k Ppp1r15a Ppp3cc Prc1 Prcp Prdx4 Prdx5 Prelid1 Prelp Prkcb Pros1 Prxl2b Psma3 Psme1 Ptbp1 Ptges3l Ptgis Ptgr2 Ptn Ptp4a3
Ptpn6 Pxmp2 Pygm Rab11fip3 Rab15 Rab32 Rab3a Rab5a Rab5c Rab7b Rab8b Rap1b Rap1gap2 Rapgef4 Rarb Rassf3 Rbm3 Rbm38 Rbms3 Rcan2 Rcsd1 Rdh14 Rdm1 Reg3g Reln
Retsat Rexo2 Rgs10 Rhobtb2 Rhoc Rhot2 Ric8b Rilp Rmnd1 Rnase4 Rnf114 Rnf5 Rom1 Romo1 Rpl3l Rps26 Rps6ka1 Rras Rrm1 Rsad2 Rsl24d1 Rsph1 Rtn2 Rxrg S100a11
S100a13 Samd14 Saraf Sash3 Sat1 Scamp5 Scara3 Scarf2 Scgb3a1 Scgb3a2 Schip1 Scn4b Scube2 Sdcbp Sec61b Sec61g Selenof Selenop Serp1 Serpinf1 Serping1 Setd3 Sfrp2 Sftpd Sgca
Sgcg Sh3bgrl Sh3bgrl3 Sh3bp2 Sh3kbp1 Sh3rf2 Shc1 Shisa5 Sirpa Sirt2 Sla Slc11a1 Slc12a7 Slc1a3 Slc22a1 Slc22a5 Slc25a11 Slc25a12 Slc25a20 Slc25a26 Slc25a37 Slc25a42 Slc25a47 Slc38a5 Slc40a1
Slc41a3 Slc47a1 Slc48a1 Slc4a1 Slc4a3 Slc7a5 Smim41 Smtn Smyd1 Snai3 Sncg Snrk Snx10 Snx4 Soat1 Socs3 Spag5 Sparc Spg21 Sphk1 Spic Sprr1a Spryd4 Spryd7 Sptb
Sptbn1 Srd5a3 Sri Srl Srm Srpk3 Srpx Srpx2 Srrm2 Srsf6 Srxn1 Ssr4 St6gal1 Stab1 Stradb Strip2 Suclg2 Supv3l1 Svep1 Syngr2 Synj2bp Sytl2 Tango2 Tbc1d10c Tbxas1
Tcea3 Tcf21 Tcim Tcirg1 Tecr Tef Tfpi Tgfbr1 Tgfbr2 Thbs2 Thy1 Timm21 Timmdc1 Timp1 Timp2 Tipin Tk1 Tlr2 Tlr7 Tma16 Tmc7 Tmed4 Tmem100 Tmem117 Tmem119
Tmem141 Tmem143 Tmem150a Tmem176a Tmem176b Tmem218 Tmem223 Tmem38a Tmem43 Tmem50b Tmem63b Tmem70 Tmem82 Tmod4 Tmsb10 Tmsb4x Tnni3k Tnnt1 Tnxb Top2a Tpm4 Trap1 Trem2 Trim10 Trim54
Triqk Tsc22d1 Tsnax Tspan32 Tspo Ttc19 Ttll1 Ttn Tuba1a Tuba4a Tubb2b Tubb6 Tufm Txlnb Txndc5 Tyms Tyrobp Uap1l1 Ubap2l Uck2 Uhrf1 Ulk2 Unc93b1 Uqcc1 Vasn
Vat1 Vcam1 Vegfd Vim Vkorc1 Vldlr Vsig4 Was Wfdc2 Whrn Wipf1 Wipi1 Wnk2 Yipf7 Ywhaz Zdhhc7 Zyx
